Organism: Homo sapiens
Source: Harmonizome dataset LINCS L1000 CMAP Signatures of Differentially Expressed Genes for Small Molecules
Set type: small molecule perturbation
Association: gene-small molecule associations by differential expression of gene following small molecule perturbation
Measurement: gene expression by L1000 assay

Increased expression (192):
1060P11.3, A2M, ACKR3, ADGRG6, ADIRF, AGAP1, AGR2, AKAP9, ANKRD36B, ANKS1A, AQP3, ARL6IP1, ASPM, ASS1, ATF5, ATP9A, AURKA, AXIN1, B3GNT1, BAZ2B, BCL6, BLNK, BRD8, C14orf132, C1orf54,
C4BPA, CANX, CAPN6, CAST, CCDC28A, CCNG1, CCNG2, CEACAM1, CEBPA, CEBPD, CEP57, CGA, CHI3L1, CHST15, CIT, CITED2, COBL, COBLL1, COL21A1, COL3A1, CPE, CPS1, CRISP3, DDIT4, DNAJC12,
DPP4, ECHDC2, EFEMP1, EGFL6, EIF4B, ELANE, ENPP4, EPAS1, EPHX1, FAM117A, FAM13A, FBN2, FCGBP, FGFR2, FGG, FHL1, FLRT3, FMO3, FRY, FXR1, FZD5, GABARAPL1, GAS1, GDPD5, GFPT1,
GLUL, GNAL, GNE, GOLGB1, GPM6B, GPX3, HAL, HBB, HECA, HLA-DPA1, HLA-DRA, HMGB2, HPGD, HSD17B11, HSP90B1, HSPA1A, HSPA6, HSPD1, HSPH1, IFIH1, INSR, ITPKB, KCNJ2, KCNK1, KIF11,
KIF2C, KLHL24, LAMP3, LETMD1, LIMCH1, LITAF, LMO3, LRRC1, LTA4H, LTF, LYZ, MAOA, MAOB, MBNL2, MSMB, MTUS1, MXI1, MYH10, N4BP2L1, NAV2, NEBL, NEDD4L, NFKBIB, NISCH, NNT,
NOP53, OLFM1, PBX1, PCDH17, PCP4, PDCD4, PDXDC1, PECR, PFDN5, PIK3R3, PKP4, PLAAT3, PPL, PPM1H, PTK2B, PTOV1, QKI, RAB11FIP1, RAD21, RALBP1, RAP1GAP, RAPGEF2, RCN1, RGS1, RGS2,
RPL28, RSAD2, S100A8, SCUBE2, SFTPA2, SIK1, SLC2A10, SLC2A3, SLC34A2, SLC38A2, SLC6A14, SLPI, SPARCL1, SPR, SRGN, ST3GAL5, STK24, STOM, STON1, STS, SYNE1, TBC1D15, TBC1D8, TCIM, TESC,
TMC5, TMSB15A, TMT1A, TNNT1, TOB1, TPBG, TPD52, TSPAN13, TSPYL5, TXNIP, UTP14C, WBP1L, WFDC1, WFS1, WSB1, YKT6, ZNF331

Decreased expression (203):
AGA, MRPL12, BID, COL1A1, EPHA2, CYP1B1, RRAD, CH25H, PPIF, SLC2A6, SERPINB2, ADM, ARPC1B, EPHB2, LIF, CYTH1, GLIPR1, PNP, DLX2, CCDC86, RHOC, EGLN3, SMURF2, NOP16, CCND1,
CXCL8, RFTN1, KLF6, AK4, LMCD1, JPT1, NRG1, MEX3D, CCN2, AMIGO2, MAGEA6, HMOX2, SEMA3C, IKBKE, JAG1, ARHGEF40, RUBCNL, KRT6B, KLF10, FZD7, TIMM13, APRT, ATP5MC1, MARCKS, FABP5,
GADD45A, LAPTM4B, ALDH1A3, JUN, KRT10, SRPX2, ARL4A, FOSB, COL14A1, NAMPT, CFLAR, ADAM12, TUBB2A, INSIG1, TNFAIP2, NEDD4, MAP1B, PMEPA1, S100A2, PRMT3, ENO1, COL6A2, ETS1, PDLIM2, MTERF3,
CALML5, IER3, TNC, PUS7, CCL2, IL32, LOXL1, PLAU, F13A1, THBS1, DPYSL3, COPS7A, ACLY, BNIP3, EGR3, KHDRBS3, LDLR, PTX3, CDH2, PTHLH, TIPARP, RAB32, DUSP5, LMNA, PDAP1,
EIF5A, SFN, SOX9, FOSL1, AMDHD2, EMP1, RELB, RPP40, KRT6A, PLAT, SATB2, SLC6A8, IER2, SERPINE2, FABP7, BGN, HMGCS2, SERPINE1, DUSP10, PHLDA1, PRSS2, DSP, EMG1, CCR7, TM4SF1,
LOX, ALB, MOK, MAGEA3, NEFL, FAM216A, MYC, SOX4, PHLDA2, ITGAV, NFKBIA, PRKCA, SNAI2, ELK3, TIMM8B, TPM1, HES1, ADGRG1, INHBA, DLC1, SRM, RBP1, BIRC2, EDN1, DUSP7,
MVP, TXNDC9, TNFRSF12A, CAPN2, MRPL24, RUNX1, QPCT, PDGFC, TAX1BP3, MMP2, TAGLN2, MARCKSL1, RRS1, MAP7, CXCL1, ID1, BOP1, POP5, TGFA, TGFBI, PLAUR, C3, SDC4, WT1, IGFBP3,
HBEGF, SPHK1, AXL, NKX3-1, COMP, ANPEP, FABP1, HMGCS1, AKAP12, RPIA, MCL1, AMMECR1, POLD4, CXCL14, GFPT2, STK17A, GRB10, SPRY4, COL10A1, EGR1, BHLHE40, KLF4, FBN1, TRIB2, PEA15,
UPP1, WSB2, VCAN

Set: BRD-A19500257_geldanamycin_HA1E_24_h_3.33_um
